Set: CPD003 PC3 6H-wortmannin-10.0
Species: Homo sapiens
Database: Enrichr library LINCS L1000 Chem Pert
Set type: genes differentially expressed after treatment with a drug or compound
Resource: https://clue.io/

Up-regulated or higher (79):
- PPARG (peroxisome proliferator activated receptor gamma)
- AMMECR1 (AMMECR nuclear protein 1)
- CHRNG (cholinergic receptor nicotinic gamma subunit)
- GNAI3 (G protein subunit alpha i3)
- CD74 (CD74 molecule)
- GTF2H3 (general transcription factor IIH subunit 3)
- BHLHE40 (basic helix-loop-helix family member e40)
- DDX52 (DExD-box helicase 52)
- BLK (BLK proto-oncogene, Src family tyrosine kinase)
- WDR26 (WD repeat domain 26)
- SOX11 (SRY-box transcription factor 11)
- GAPDH (glyceraldehyde-3-phosphate dehydrogenase)
- DMTN (dematin actin binding protein)
- AMIGO2 (adhesion molecule with Ig like domain 2)
- FAM163A (family with sequence similarity 163 member A)
- APOE (apolipoprotein E)
- CYP3A43 (cytochrome P450 family 3 subfamily A member 43)
- HDC (histidine decarboxylase)
- EPHB2 (EPH receptor B2)
- LAGE3 (L antigen family member 3)
- GLUD2 (glutamate dehydrogenase 2)
- ATXN7L1 (ataxin 7 like 1)
- EPHA3 (EPH receptor A3)
- CEP97 (centrosomal protein 97)
- CDADC1 (cytidine and dCMP deaminase domain containing 1)
- ALDH18A1 (aldehyde dehydrogenase 18 family member A1)
- NOSIP (nitric oxide synthase interacting protein)
- CRK (CRK proto-oncogene, adaptor protein)
- RAC2 (Rac family small GTPase 2)
- CCNA2 (cyclin A2)
- CDT1 (chromatin licensing and DNA replication factor 1)
- ASIC2 (acid sensing ion channel subunit 2)
- TEFM (transcription elongation factor, mitochondrial)
- RBM6 (RNA binding motif protein 6)
- ARID1A (AT-rich interaction domain 1A)
- AFM (afamin)
- DOCK6 (dedicator of cytokinesis 6)
- NNT (nicotinamide nucleotide transhydrogenase)
- DPM2 (dolichyl-phosphate mannosyltransferase subunit 2, regulatory)
- FAM50B (family with sequence similarity 50 member B)
- TRAPPC3 (trafficking protein particle complex subunit 3)
- EDNRB (endothelin receptor type B)
- GBX2 (gastrulation brain homeobox 2)
- ILK (integrin linked kinase)
- CCDC85B (coiled-coil domain containing 85B)
- CLN8 (CLN8 transmembrane ER and ERGIC protein)
- PTK2B (protein tyrosine kinase 2 beta)
- ASCL3 (achaete-scute family bHLH transcription factor 3)
- BBS7 (Bardet-Biedl syndrome 7)
- BBS4 (Bardet-Biedl syndrome 4)
- PIN1 (peptidylprolyl cis/trans isomerase, NIMA-interacting 1)
- CFLAR (CASP8 and FADD like apoptosis regulator)
- PPP2R3C (protein phosphatase 2 regulatory subunit B''gamma)
- DDX56 (DEAD-box helicase 56)
- VAV3 (vav guanine nucleotide exchange factor 3)
- ATXN2L (ataxin 2 like)
- KIF2C (kinesin family member 2C)
- WIPI1 (WD repeat domain, phosphoinositide interacting 1)
- DTWD1 (DTW motif tRNA-uridine aminocarboxypropyltransferase 1)
- PHKG2 (phosphorylase kinase catalytic subunit gamma 2)
- PPIL2 (peptidylprolyl isomerase like 2)
- GHRHR (growth hormone releasing hormone receptor)
- CASC3 (CASC3 exon junction complex subunit)
- BNIP3 (BCL2 interacting protein 3)
- ABCA6 (ATP binding cassette subfamily A member 6)
- SMC1A (structural maintenance of chromosomes 1A)
- APOBR (apolipoprotein B receptor)
- CENPM (centromere protein M)
- ANP32A (acidic nuclear phosphoprotein 32 family member A)
- TFDP1 (transcription factor Dp-1)
- FAM184A (family with sequence similarity 184 member A)
- EPOR (erythropoietin receptor)
- PUDP (pseudouridine 5'-phosphatase)
- FDFT1 (farnesyl-diphosphate farnesyltransferase 1)
- SLC25A16 (solute carrier family 25 member 16)
- EHMT1 (euchromatic histone lysine methyltransferase 1)
- CAPN10 (calpain 10)
- CCL5 (C-C motif chemokine ligand 5)
- DHRS12 (dehydrogenase/reductase 12)

Down-regulated or lower (73):
- AP3S2 (adaptor related protein complex 3 subunit sigma 2)
- ATOSB (atos homolog B)
- ATP6V0A1 (ATPase H+ transporting V0 subunit a1)
- BNIP3 (BCL2 interacting protein 3)
- CAD (carbamoyl-phosphate synthetase 2, aspartate transcarbamylase, and dihydroorotase)
- CCDC30 (coiled-coil domain containing 30)
- CFAP68 (cilia and flagella associated protein 68)
- CLCNKB (chloride voltage-gated channel Kb)
- COL4A3 (collagen type IV alpha 3 chain)
- CRB1 (crumbs cell polarity complex component 1)
- CSGALNACT2 (chondroitin sulfate N-acetylgalactosaminyltransferase 2)
- CUL4B (cullin 4B)
- DPF2 (double PHD fingers 2)
- EED (embryonic ectoderm development)
- FGA (fibrinogen alpha chain)
- GRAMD4 (GRAM domain containing 4)
- HRH3 (histamine receptor H3)
- HUNK (hormonally up-regulated Neu-associated kinase)
- HUS1 (HUS1 checkpoint clamp component)
- IFNA14 (interferon alpha 14)
- INF2 (inverted formin 2)
- ING1 (inhibitor of growth family member 1)
- INPP5B (inositol polyphosphate-5-phosphatase B)
- IPPK (inositol-pentakisphosphate 2-kinase)
- ITGA2 (integrin subunit alpha 2)
- JMJD7 (jumonji domain containing 7)
- KATNA1 (katanin catalytic subunit A1)
- KAZN (kazrin, periplakin interacting protein)
- KIAA0509
- KIF17 (kinesin family member 17)
- KRT31 (keratin 31)
- LAMP2 (lysosome associated membrane protein 2)
- LDLR (low density lipoprotein receptor)
- LGR4 (leucine rich repeat containing G protein-coupled receptor 4)
- LILRB3 (leukocyte immunoglobulin like receptor B3)
- LPGAT1 (lysophosphatidylglycerol acyltransferase 1)
- LRBA (LPS responsive beige-like anchor protein)
- LZTS1 (leucine zipper tumor suppressor 1)
- MBNL1 (muscleblind like splicing regulator 1)
- MEAK7 (MTOR associated protein MEAK7)
- MOG (myelin oligodendrocyte glycoprotein)
- MTMR4 (myotubularin related protein 4)
- MYO1F (myosin IF)
- NPHS1 (NPHS1 adhesion molecule, nephrin)
- NPRL3 (NPR3 like, GATOR1 complex subunit)
- NR4A3 (nuclear receptor subfamily 4 group A member 3)
- NRSN2 (neurensin 2)
- NRTN (neurturin)
- OR10J1 (olfactory receptor family 10 subfamily J member 1)
- P2RY13 (purinergic receptor P2Y13)
- PIGF (phosphatidylinositol glycan anchor biosynthesis class F)
- PLPP1 (phospholipid phosphatase 1)
- PRR16 (proline rich 16)
- PSORS1C2 (psoriasis susceptibility 1 candidate 2)
- PTPN21 (protein tyrosine phosphatase non-receptor type 21)
- PWP1 (PWP1 homolog, endonuclein)
- RABEPK (Rab9 effector protein with kelch motifs)
- RBKS (ribokinase)
- SHTN1 (shootin 1)
- SLC29A1 (solute carrier family 29 member 1 (Augustine blood group))
- SOS2 (SOS Ras/Rho guanine nucleotide exchange factor 2)
- SPAG1 (sperm associated antigen 1)
- STX16 (syntaxin 16)
- TAPBPL (TAP binding protein like)
- TBC1D13 (TBC1 domain family member 13)
- TLK2 (tousled like kinase 2)
- TRPM3 (transient receptor potential cation channel subfamily M member 3)
- UTP14A (UTP14A small subunit processome component)
- ZNF407 (zinc finger protein 407)
- ZNF468 (zinc finger protein 468)
- ZNF821 (zinc finger protein 821)
- ZNF83 (zinc finger protein 83)
- ZNF862 (zinc finger protein 862)
